Gene list: Retinoic acid_BT-474
Species: Homo sapiens
Database: Harmonizome dataset Tahoe Therapeutics Tahoe 100M Perturbation Atlas
Description: Retinoic acid perturbation in BT-474 cell line (Tahoe Therapeutics)
Set type: drug perturbation
Association: gene-drug perturbation associations by differential expression of gene following drug perturbation
Measurement: gene expression by RNA-seq

Increased expression (100):
- NCOA3 (nuclear receptor coactivator 3)
- INTS6 (integrator complex subunit 6)
- PPP6R3 (protein phosphatase 6 regulatory subunit 3)
- NRIP1 (nuclear receptor interacting protein 1)
- PDLIM5 (PDZ and LIM domain 5)
- RPS6KB1 (ribosomal protein S6 kinase B1)
- UBR5 (ubiquitin protein ligase E3 component n-recognin 5)
- UNC13B (unc-13 homolog B)
- HNRNPA2B1 (heterogeneous nuclear ribonucleoprotein A2/B1)
- ACSL3 (acyl-CoA synthetase long chain family member 3)
- ADARB1 (adenosine deaminase RNA specific B1)
- ARHGAP26 (Rho GTPase activating protein 26)
- ARIH1 (ariadne RBR E3 ubiquitin protein ligase 1)
- LPP (LIM domain containing preferred translocation partner in lipoma)
- SRSF1 (serine and arginine rich splicing factor 1)
- PLSCR2 (phospholipid scramblase 2)
- STXBP4 (syntaxin binding protein 4)
- KRT86 (keratin 86)
- LHFPL2 (LHFPL tetraspan subfamily member 2)
- HNRNPC (heterogeneous nuclear ribonucleoprotein C)
- FAM219A (family with sequence similarity 219 member A)
- EZH2 (enhancer of zeste 2 polycomb repressive complex 2 subunit)
- VCL (vinculin)
- VIPR2 (vasoactive intestinal peptide receptor 2)
- ABTB2 (ankyrin repeat and BTB domain containing 2)
- POLD3 (DNA polymerase delta 3, accessory subunit)
- RCOR1 (REST corepressor 1)
- FGB (fibrinogen beta chain)
- MAPK8 (mitogen-activated protein kinase 8)
- UQCC1 (ubiquinol-cytochrome c reductase complex assembly factor 1)
- SPTAN1 (spectrin alpha, non-erythrocytic 1)
- BAZ1A (bromodomain adjacent to zinc finger domain 1A)
- NEK7 (NIMA related kinase 7)
- PPME1 (protein phosphatase methylesterase 1)
- RABGEF1 (RAB guanine nucleotide exchange factor 1)
- ANKRD11 (ankyrin repeat domain 11)
- PNN (pinin, desmosome associated protein)
- AHCTF1 (AT-hook containing transcription factor 1)
- DENND5A (DENN domain containing 5A)
- ZSWIM6 (zinc finger SWIM-type containing 6)
- HIVEP2 (HIVEP zinc finger 2)
- DSCAM (DS cell adhesion molecule)
- RBM33 (RNA binding motif protein 33)
- FAM168A (family with sequence similarity 168 member A)
- JAK1 (Janus kinase 1)
- DHRS3 (dehydrogenase/reductase 3)
- CCNY (cyclin Y)
- GRB10 (growth factor receptor bound protein 10)
- NEDD4L (NEDD4 like E3 ubiquitin protein ligase)
- TUFT1 (tuftelin 1)
- HOMER1 (homer scaffold protein 1)
- ITPR1 (inositol 1,4,5-trisphosphate receptor type 1)
- BZW1 (basic leucine zipper and W2 domains 1)
- RYK (receptor like tyrosine kinase)
- DENND1A (DENN domain containing 1A)
- FNIP1 (folliculin interacting protein 1)
- SAMD4A (sterile alpha motif domain containing 4A)
- GNPDA1 (glucosamine-6-phosphate deaminase 1)
- USP15 (ubiquitin specific peptidase 15)
- HSPA8 (heat shock protein family A (Hsp70) member 8)
- CNOT4 (CCR4-NOT transcription complex subunit 4)
- NPM1 (nucleophosmin 1)
- TBC1D8 (TBC1 domain family member 8)
- PUM2 (pumilio RNA binding family member 2)
- EFNA5 (ephrin A5)
- SMCHD1 (structural maintenance of chromosomes flexible hinge domain containing 1)
- POU2F1 (POU class 2 homeobox 1)
- DOCK5 (dedicator of cytokinesis 5)
- ATAD2 (ATPase family AAA domain containing 2)
- CNOT1 (CCR4-NOT transcription complex subunit 1)
- NABP1 (nucleic acid binding protein 1)
- TRA2B (transformer 2 beta homolog)
- G2E3 (G2/M-phase specific E3 ubiquitin protein ligase)
- CEMIP (cell migration inducing hyaluronidase 1)
- NPTN (neuroplastin)
- KAT6A (lysine acetyltransferase 6A)
- TANC1 (tetratricopeptide repeat, ankyrin repeat and coiled-coil containing 1)
- ANKRD17 (ankyrin repeat domain 17)
- MACF1 (microtubule actin crosslinking factor 1)
- PSME4 (proteasome activator subunit 4)
- ATF6 (activating transcription factor 6)
- LARP4B (La ribonucleoprotein 4B)
- NCAPG2 (non-SMC condensin II complex subunit G2)
- AFDN (afadin, adherens junction formation factor)
- CMSS1 (cms1 ribosomal small subunit homolog)
- FOXJ3 (forkhead box J3)
- PITPNC1 (phosphatidylinositol transfer protein cytoplasmic 1)
- SIK3 (SIK family kinase 3)
- MCU (mitochondrial calcium uniporter)
- ELOF1 (elongation factor 1)
- ASXL1 (ASXL transcriptional regulator 1)
- UBAP2L (ubiquitin associated protein 2 like)
- TRA2A (transformer 2 alpha homolog)
- MED13L (mediator complex subunit 13L)
- PPP1R13B (protein phosphatase 1 regulatory subunit 13B)
- MYO1E (myosin IE)
- GALNT18 (polypeptide N-acetylgalactosaminyltransferase 18)
- BTAF1 (B-TFIID TATA-box binding protein associated factor 1)
- MNAT1 (MNAT1 component of CDK activating kinase)
- STK4 (serine/threonine kinase 4)

Decreased expression (100):
RPL23 RPL19 ZMYND8 FTH1 GAPDH YWHAB PTMA HMGCS1 TMSB10 ACACA ASPH PABPC1 HSP90AA1 ACSS2 RPL35A ERBB2 RARRES1 LASP1 SCD ACTG1 SLC38A1 ABCC3 TRPS1 CALM1 POTEF
ZFP36L1 LOC102724023 KRT19 TMSB4X IGFBP5 MUC6 DSTN PPDPF S100A9 ENO1 DYNLRB1 RPS6 CCND1 MLLT6 FADS2 RAB22A CCNI CATSPERB PKM RPL12 NUCKS1 VMP1 RPS19 YWHAZ S100A14
ITGA3 TPM4 B2M P4HB MDK GNAS RPL8 RPS3 LOC112694756 RPL35 OSMR S100A8 LRRFIP1 NDRG1 AHNAK MARCKS TAX1BP1 S100A6 RPLP1 MYL12B LDHA ANKRD12 ZNF652 UGCG ERO1A
IFI6 CBX3 LMNA GRB7 TMEM123 TMC5 INSIG1 NCOA6 RNF19A LMAN1 HSP90AB1 SEMA3C SMIM14 DSPP TMEM165 PDIA3 DUSP4 RPL28 PFN1 FASN GSK3B BPTF THSD4 TMEM45B PRRC2C
